# CPC018 A375 6H-lasalocid sodium salt-10.0

Organism: Homo sapiens
Source: Enrichr library LINCS L1000 Chem Pert
Set type: genes differentially expressed after treatment with a drug or compound
Resource: https://clue.io/

Up-regulated or higher (25):
DNTTIP2 ALG8 EIF4B CACYBP CHEK1 AGL AAK1 SMC1A GRN PRY ARL6IP1 COPS7A GPX1 GYS1 ITGA7 BIN3 DBH DOCK9 DNMT3L GHR CA14 BIRC2 MNAT1 ANK2 ADH5

Down-regulated or lower (14):
- FAM149B1 (family with sequence similarity 149 member B1)
- AGK (acylglycerol kinase)
- GNG5 (G protein subunit gamma 5)
- MYO1F (myosin IF)
- AKR1A1 (aldo-keto reductase family 1 member A1)
- TADA3 (transcriptional adaptor 3)
- CAPZA2 (capping actin protein of muscle Z-line subunit alpha 2)
- ATP2B2 (ATPase plasma membrane Ca2+ transporting 2)
- ASIC2 (acid sensing ion channel subunit 2)
- ITIH4 (inter-alpha-trypsin inhibitor heavy chain 4)
- AP1M2 (adaptor related protein complex 1 subunit mu 2)
- SEC22B (SEC22 homolog B, vesicle trafficking protein)
- PPWD1 (peptidylprolyl isomerase domain and WD repeat containing 1)
- ADAM17 (ADAM metallopeptidase domain 17)
